# GET3

Organism: Homo sapiens
Source: Harmonizome dataset LINCS L1000 CMAP CRISPR Knockout Consensus Signatures
Set type: gene perturbation
Association: gene-gene associations by differential expression of gene A following perturbation of gene B
Measurement: gene expression by L1000 assay

guided entry of tail-anchored proteins factor 3, ATPase (NCBI Entrez Gene Database, 439)

Increased expression (250):
S100P, IFI27, MAP7, SCGB2A2, CEACAM6, MX1, IFI44L, AGR2, MEF2C, RGCC, ANXA3, PCNA, TACSTD2, KRT19, OAS2, S100A8, NFATC3, CXCL8, SLC2A10, CDCA4, SERPINB2, AKR1C3, NEBL, IFIT1, OAS3,
ISG15, KLF4, S100A9, RELB, MET, STC2, VWF, IL1RN, GAB2, AREG, EGFL6, ETS2, AUTS2, ABLIM1, SCGB1D2, AHNAK, TRIM22, AKR1C2, EIF1AY, TPBG, PMAIP1, CD14, TASOR2, CXCL2, RHOB,
HSPB8, HOPX, HMOX1, TFF1, JMJD1C, ACKR3, GALNT3, TENT5A, CPD, CLU, COBL, FAM107A, S100A14, TICAM1, CXCL10, ALOX5AP, MNAT1, SLPI, PHACTR2, MAP1LC3B, EMP1, VEGFC, EGR1, SLC31A2, KRT6A,
ZBTB38, F13A1, TPD52L1, FAM30A, CALCRL, CCN2, RSAD2, TNNC1, RIGI, TCF4, FIS1, MIR22HG, TIMM22, DACH1, ASNS, TYROBP, TNFAIP6, VNN1, SAT1, G0S2, CSRP3, CEBPG, SCEL, TFF3, SERPINA1,
AKR1C1, RBMS1, SMAD3, DSP, DKK2, SYNE1, SMURF1, EZR, ARAP2, S100A12, SPATS2L, CYP26B1, BLTP2, MACF1, CNTN1, BASP1, RC3H2, FXYD3, DOCK9, OAS1, IER5, GRIA2, IRF7, IRS1, ANXA6,
GALNT12, ITGA6, CYRIA, CUX1, FBN1, DLG1, HERPUD1, FNDC3B, DDX3Y, KRT7, CLIC3, MRPS30, SEPTIN4, NCF2, IRF9, JMJD6, IL33R, GSN, TRIB3, TGFBR2, SLC7A6, USP18, BAZ2B, FYN, SETX,
IKZF1, RASSF2, ZBED2, HSPA1A, ERMP1, SIK1, PRNP, DSE, OLFML2B, ABAT, ACSL1, FEZ1, ITM2A, SCGB2A1, CKS2, SIRPA, CDH5, TJP2, SERPINB5, MAPK6, RYBP, SFN, NR1D2, MCL1, ELP1,
HERC6, MT1E, AHCYL1, HHEX, PLAUR, PER2, OSR2, SLC38A1, HMGCS2, MYOF, CDH11, H2BC12, NBPF10, RAB11FIP1, PAK1, SLC7A5, DKK1, IFI35, ABCG1, PPFIA1, TUFT1, PEG3, HSPA4L, PERP, C3AR1,
KPNA4, ZNF711, YAP1, PODXL, C21orf91, ELL2, PANX1, FRY, CD163, GLUL, IFIT3, AKAP13, PPP2CB, CCL14, IFI6, ANO1, CSNK1A1, XAF1, GAS6, PHYH, SLC39A14, ERG, PTBP3, LMO2, CSTA,
ORM1, GPATCH8, STAT6, F5, PDGFC, STAM, SH3BP4, RAB25, BID, PCDH9, SPIN1, AZU1, AKR1B10, ITGAM, ZNF165, TRIP6, KDM5D, SAMSN1, UBE2H, GJA1, CDKN1A, SERPINB7, LAMC2, SMAD7, ABCA1

Decreased expression (249):
CXCL14, PRKAR2B, PRUNE2, IGFBP2, DEGS1, NVL, RTN1, FASN, FCGBP, SLC4A4, SLC6A8, TMEM158, TXNDC9, COL6A1, DPYD, SLC5A6, JCHAIN, PITX3, LGALS13, AKR7A3, ZBTB18, NUSAP1, NNMT, MAGEA3, TMX4,
MDK, SLC3A1, PRKACB, AKR7A2, SFRP1, DIPK1A, NMU, CYTL1, EIF5A, DCXR, HLA-DPA1, SRPX, MEIS2, CD1E, CHI3L1, TUBB2B, CYP1B1, MME, SLC25A1, MIA, E2F2, CD320, PXMP2, OLFM4, ABCC4,
HOXC6, GYPC, CREBL2, HS2ST1, SEMA4C, SORBS1, PLAAT4, L1CAM, DCHS1, EFEMP1, ATP6V0E2, TFPI2, TUBB2A, BPHL, PLAT, SMC1A, SOX10, DHRS11, TMEM255A, SNCA, GPAA1, HLA-DRB1, NRN1, CD74, TUBA1A,
NES, SV2A, ARG2, MMD, IGLL1, OSBPL10, COL6A2, PBLD, HAMP, NDN, ELOVL5, ADORA2B, SLC26A2, SPON2, AQP3, SST, AK4, SOD3, UCHL1, GNG12, ALDH1A3, LUM, KLK3, MAOA, PDCD4,
CHEK2, NHS, EFNA5, LYPD1, DZIP1, IL7, ACP3, CNIH3, TSNAX, RPA3, ACVR1B, GTSE1, CDKN2C, ENO2, PRKCA, RBM3, CCNI, SERPINE2, MOXD1, HGH1, PLA2G2A, S100B, PACSIN2, LCP1, REG1A,
ZNF544, HOXD1, TRIB2, IL7R, CD209, DES, ZCCHC24, MEN1, C1R, SUOX, TRAF5, TRIM2, RPS5, GAL, PRKD1, CRYBG1, REG1B, VCAM1, P3H2, NPY1R, PROM1, PDZK1IP1, PDLIM4, MAL, ORC1,
A2M, GCG, RRAS2, DDX11, MOK, PCGF2, XIC, PPP2R3A, SELENBP1, KLF1, SF3A2, SLC4A1, PTGES, LSM6, CD1B, RAMP1, EIF3L, PIR, CDC7, DNASE1L3, PCCA, CHKB, LTB, NBL1, SYNM,
IL13RA2, PCK1, ACAT2, CBR3, KLK2, SRM, SEMA3C, HMGN4, NEK2, NPTX2, SOAT1, FECH, GPD1L, ARNT2, PAEP, MAGEA12, C1RL, TLCD3A, PSPH, SMYD2, SORBS3, TBC1D31, HBZ, KHDRBS3, DDT,
RARRES1, CD8A, TCF7, DHFR, FAM13A, GTPBP8, PCSK1, RFNG, PTPRZ1, HLA-DRA, PRR5, MAZ, LPAR6, PTP4A2, MTA1, NIBAN1, MNS1, ELOVL6, SEPTIN10, MINPP1, CDH6, OBSL1, ETV4, NARF, IGFBP5,
CD1A, CDH2, TMOD1, APOD, FXYD2, SPAG16, PTGS2, HS3ST3A1, DCAF16, NSDHL, MMP7, TBC1D8, PEG10, PRR7, SLC22A4, NUCKS1, NOSIP, FHOD3, DEPP1, FABP1, STEAP3, NPAS2, PCSK1N, MIPEP

Link: https://ncbi.nlm.nih.gov/gene/439
